CPC004 HA1E 24H-suloctidil-10.0
Homo sapiens, Enrichr library LINCS L1000 Chem Pert

Set type: genes differentially expressed after treatment with a drug or compound
Resource: https://clue.io/

Up-regulated or higher (51):
- AHNAK (AHNAK nucleoprotein)
- AKAP13 (A-kinase anchoring protein 13)
- AMZ2 (archaelysin family metallopeptidase 2)
- AQP9 (aquaporin 9)
- ARHGAP28 (Rho GTPase activating protein 28)
- B3GALT1 (beta-1,3-galactosyltransferase 1)
- BATF (basic leucine zipper ATF-like transcription factor)
- CA12 (carbonic anhydrase 12)
- CAPZA2 (capping actin protein of muscle Z-line subunit alpha 2)
- CBFA2T2 (CBFA2/RUNX1 partner transcriptional co-repressor 2)
- CHRDL1 (chordin like 1)
- CLCN7 (Cl-/H+ antiporter 7)
- DIPK2B (divergent protein kinase domain 2B)
- DNAJC9 (DnaJ heat shock protein family (Hsp40) member C9)
- DSG2 (desmoglein 2)
- EP400 (E1A binding protein p400)
- EPS8L1 (EPS8 signaling adaptor L1)
- GMNN (geminin DNA replication inhibitor)
- GNB5 (G protein subunit beta 5)
- HOXA11 (homeobox A11)
- IGHM (immunoglobulin heavy constant mu)
- IL16 (interleukin 16)
- ITGA2B (integrin subunit alpha 2b)
- KRT31 (keratin 31)
- LOC644450
- NAXD (NAD(P)HX dehydratase)
- NOTCH1 (notch receptor 1)
- NR0B1 (nuclear receptor subfamily 0 group B member 1)
- NR0B2 (nuclear receptor subfamily 0 group B member 2)
- PMS2P5 (PMS1 homolog 2, mismatch repair system component pseudogene 5)
- POLR1HASP (POLR1H antisense, pseudogene)
- PRPF18 (pre-mRNA processing factor 18)
- PTK2B (protein tyrosine kinase 2 beta)
- RAD50 (RAD50 double strand break repair protein)
- RB1 (RB transcriptional corepressor 1)
- RNMT (RNA guanine-7 methyltransferase)
- ZKSCAN5 (zinc finger with KRAB and SCAN domains 5)
- ZNF783 (zinc finger protein 783)
- ZNF787 (zinc finger protein 787)
- ZNF79 (zinc finger protein 79)
- ZNF839 (zinc finger protein 839)
- ZNHIT2 (zinc finger HIT-type containing 2)
- ZNHIT3 (zinc finger HIT-type containing 3)
- ZNHIT6 (zinc finger HIT-type containing 6)
- ZNRF4 (zinc and ring finger 4)
- ZP2 (zona pellucida glycoprotein 2)
- ZPBP (zona pellucida binding protein)
- ZRSR2 (zinc finger CCCH-type, RNA binding motif and serine/arginine rich 2)
- ZSCAN12 (zinc finger and SCAN domain containing 12)
- ZSCAN16 (zinc finger and SCAN domain containing 16)
- ZYX (zyxin)

Down-regulated or lower (16):
- ABCC5 (ATP binding cassette subfamily C member 5)
- AP3S2 (adaptor related protein complex 3 subunit sigma 2)
- BEX4 (brain expressed X-linked 4)
- C1orf54 (chromosome 1 open reading frame 54)
- COL4A3 (collagen type IV alpha 3 chain)
- DNAH17 (dynein axonemal heavy chain 17)
- FLT1 (fms related receptor tyrosine kinase 1)
- GABBR1 (gamma-aminobutyric acid type B receptor subunit 1)
- PRDX6 (peroxiredoxin 6)
- RFC5 (replication factor C subunit 5)
- SGF29 (SAGA complex associated factor 29)
- SMC4 (structural maintenance of chromosomes 4)
- STX4 (syntaxin 4)
- TANC2 (tetratricopeptide repeat, ankyrin repeat and coiled-coil containing 2)
- TMEM109 (transmembrane protein 109)
- URI1 (URI1 prefoldin like chaperone)
